# CRCGN016_MCF10A.WT.HP_24H:C07

Organism: Homo sapiens
Source: Harmonizome dataset Carcinogenome Chemical Perturbation Carcinogenicity Signatures
Set type: small molecule perturbation
Association: gene-small molecule perturbation associations by differential expression of gene following small molecule perturbation
Measurement: gene expression by L1000 assay

cw-051 perturbation at 24 h in MCF10A.WT.HP (Carcinogenome)

Increased expression (1000):
RAP1GAP HMOX1 ABHD4 DDX10 PTGS2 P4HA2 NUCB2 WIF1 CTSL GLRX TXNRD1 LRP10 UGDH GFPT1 FICD SLC35B1 SQSTM1 MLLT11 POLD4 KCTD5 HYOU1 DYRK3 UBQLN2 GPC1 WFS1
ARHGEF2 SMIM40 HERPUD1 CLDN14 ALAS1 CXCL2 SLC2A10 TRIB1 FKBP14 PGPEP1 CADM1 BRAF ARMCX3 DNAJB9 SLC7A11 ANKRD44 SPSB1 MMP13 CHAC1 ITFG1 CYP4F11 KRT83 CAB39L HSPA1A MACO1
IL11 KLHL21 IGF2R CHIC2 FYN OSGIN1 DNAJB2 SEL1L ADAMTS2 GPRC5D ATF3 ADAM2 LOC128125814 MMP1 CCPG1 B3GALT4 RALA CELA2B LMX1B DNAJC3 MTCH1 ST3GAL1 TAC3 MTHFD2 FAM114A1
WIPI1 SPANXB1 SLC1A4 TNFRSF11A RELB IL26 FOS GHR FGF20 MSX2 AP1G1 OR10H3 PDXDC1 JHY CSGALNACT2 WRNIP1 YIPF3 PLPP3 MAP1LC3B INHBE STX4 NIT1 FSCN2 ABCC1 GPR50
CRELD2 SAGE1 ALOXE3 KIF26B SEMA7A TMEM39A TIMP2 ICAM5 SLC6A9 CAPN9 HSPA1B SPIN2A CDPF1 GPATCH2L ADAMTS5 UBQLN3 ATF6 ADAMTS6 VSIG2 SEMA3E TXNDC15 CABP5 RUSC2 LARP6 SARS1
GID4 CETN1 CARS1 ATP6V1B1 FZD8 ERO1B ARMCX5-GPRASP2 PCDHA10 PAF1 CATSPERB PRAMEF10 ZNF345 PCDHGA11 RBPJL ENPP1 CREB3L1 CA6 FRMPD4 RFX3 EPAS1 EFCAB6 LINC02854 TRIM45 COMP PPP1R16B
CAPN11 ZFYVE26 TNN JCAD NABP1 ACVR1 CDH9 OMP CNNM2 MTMR10 TEX28 ART4 CHRM2 PCDHGA9 NEUROG3 C5AR2 GCM2 OXT IL1RAPL1 COL11A1 GNAT2 DOT1L RPS6KA6 ULBP1 MCHR1
NR5A1 CACNA1C DIO3 LUZP4 EGF FOXO4 ARHGAP24 XIAP PCDHB1 RAB21 IL22 ETFDH KIR2DL4 CPLANE2 EIF2AK3 EGFL6 COLEC10 STON1-GTF2A1L RASL10A GARS1 G6PC2 TRPA1 MC5R GSDMB FUT1
NPHP1 TBX6 TNFRSF10D OR10J1 TES CMKLR2 ZBTB22 PTGDR2 SLC7A4 HHLA1 PRAMEF13 P2RY4 EDC3 KIAA1614 CST4 LOC127933115 SLC17A5 CALCOCO1 KRTAP2-3 EFR3B MOCS1 COL5A1 NRDE2 B3GALT5 SEMA5A
GABRG3 CCDC87 MAGEB3 PCDHGA1 NPBWR2 DNMT3A TDO2 GTPBP2 PAX4 GRIN2A NALF1 ANKS1B HTR2A KCNK10 CBR3 AGPAT4 OS9 DAB2 WNT11 SLC5A2 TAS2R16 IL33R TUFT1 CXCL3 PYHIN1
ADAM11 ZNF75D ZNF154 ELF4 TTC17 MYCT1 GORASP2 WARS1 IFNA2 GRB10 VPS50 SLC22A2 ARID5B MILR1 TRPV5 NEU2 ZNG1A ZNF235 NXPH3 MAFG SEC24D HSF4 EMSY ABCA1 PLA2G2F
SEMA3D AANAT SLC28A3 MID2 DUSP21 OR1E1 ZNF674 EIF5A2 TAS2R3 IL6 IDUA CLCN4 RORC STXBP6 RASGRP3 PRSS50 DLGAP4 DNAJC28 GCC1 PCDH17 GABARAPL1 ARSA MAGEL2 ZFR2 CNMD
KLK1 SORCS3 NTN3 OR7C2 THPO YTHDF1 CNKSR3 DOK5 STT3A FAM174B GRM5 GPER1 TCP11 HDLBP SMR3A NHLH1 CRLF2 TDRKH GRIK4 TAAR5 CRISP2 CA5B LRRC3 DLX5 PDHA2
CCDC144A SHH ADCY10 ABCG1 FOXH1 CBARP STXBP1 GCLM ERBB4 WASHC5 MMAB SCGB1D2 SLC35F5 LFNG FRMPD1 FAABTP KIF3B HHIPL2 DGKI OR12D3 HAO2 PRLH STAG3 NXF3 KDR
HIVEP1 CIAO3 ADAMTS8 MLLT1 SPATA17 MYO16 TEK ZNRF4 AP4E1 TENM3 TBC1D8B RPN1 LONRF3 HNRNPC SLC34A1 ABL2 PODNL1 IQSEC2 PGK2 CPLX3 PCDHA6 SLC9A3 EMILIN2 DPYSL4 SOX1
MORC1 H1-5 OR2S2 COL9A1 CALU KERA EMX1 TREML2 DAZL CHD6 GNGT1 ATOSB PTPN21 ASCL3 TESK1 PDE6C SPATA7 DNAI4 PHAF1 CHRNB4 BPY2B TCIRG1 WNT6 ARCN1 GPR176
PRSS22 OPN1MW3 RNF39 ANGPTL2 KIAA0319 ARID3A IFNAR1 SH2D3C NCR2 IBSP FSHR LCOR TBCEL FGFR4 TERT IFNA8 GJB4 DNAH2 AGAP2 LRIT1 ST8SIA2 IFNW1 GPR32 ZMAT4 USH2A
ZNF81 SHOX KATNIP FEZF2 RUNX1 BAMBI LGALS13 IFNA5 B3GALT1 PCDHB8 COPZ2 SEMA6B MAP1B CD80 GATA6 PROZ ZNF80 ARHGAP28 ZXDA LOC107985101 PTPRT PRDM11 ZNF254 OR11A1 TERF2IP
B4GALNT1 LPA SPO11 DKKL1 KCNJ10 IL1RAPL2 FBN2 PMAIP1 ACR GLRA3 HOXA3 HOXB8 AMBN SOX18 RFPL1 CNTN5 GAN LILRB5 GPR63 CNTNAP3B GHRH EDIL3 SLC7A2 ASXL3 SCN9A
TREH TAS2R7 CST1 KRTAP1-3 HCN4 ACRV1 HOXC5 SHC3 OCLN RNASE12 DRP2 IFT54 STXBP5L NCR1 RASAL1 SCN3A MPPED1 CCT8L2 AIFM2 BRDT SCN3B MMP27 HSPA13 WNT8B NECAB2
ADAM29 ZPBP ANP32D RMC1 EXO5 ZNF222 VEGFA PLA2G2E AMN GNAT1 OTUD7B PLA2G15 DRD5 AICDA ZNF407 INSL6 LOXL2 TREX2 RNF17 KRTAP9-9 CDK3 CHST4 ZNF549 PAPPA2 ONECUT1
CYP19A1 UNC5B DNAH17 SNX13 GOSR2 DCSTAMP BET1L OR1D4 SLC33A1 H2BC3 ADGB FSTL4 PCDH12 CCL3L3 ANKRD37 FOXD3 TEX12 PSORS1C1 MMP23B CD55 PTPRD TRIM49D2 CHRM5 PRH1-TAS2R14 PCDHA2
ABHD8 IL25 IQSEC3 FFAR3 DNAJC6 ADAMTS20 RAPSN TAS2R8 RND1 PBOV1 ARHGEF15 ODR4 TP73 GFM1 CANT1 SLC30A4 HEY2 NEUROD4 ATG4A MROH9 OGFOD2 LIN37 SLC2A4 BMP15 PNLIPRP1
MAGEC3 CYSLTR1 GPLD1 BACH2 STUM AMELX MAN2A1 H2AP SPATA31A3 PLCH2 STX5 SRY PLAC1 GPR12 PEX5L IL12B SCN8A CFAP68 ZFP69B PRMT8 CRX TMEM156 PRND AIPL1 FOXC2
CLDN6 AQP8 SHCBP1L ENTREP2 CSF2 GPR137B PLEKHF1 SLC36A1 FBXL8 CPSF4 GIPR WNT5B MC3R MIMS2 EEF1AKMT3 PIK3CA SLCO3A1 ADGRG1 IL15RA CHRNE FASLG ZNF471 SLC13A1 SPICE1 CYLC2
TIGD6 HTR3B TRAK2 NKX2-5 MYF5 HRH4 SYNGR4 PRDM9 KNL1 NPVF GJA9 DNASE1L2 ZBTB33 GBX2 USP29 RAB6B GNRHR RIPPLY3 TAS2R1 BTG4 MLNR AGR2 IL37 OSBPL2 DAGLA
KIR3DL1 DRD3 GRAMD1C THY1 P2RX3 AVPR1A CDKL1 P2RX2 KIF24 CYP26A1 PSG2 SLC25A30 AARS1 XCR1 TULP2 RHCE NHERF4 FGF8 ZNF385D LRTM1 LPAR4 ENTPD7 CACNA1F NTNG2 FBXL12
CDY1 CACNA1G CYSLTR2 SNTG2 KRTAP1-1 ICAM1 UPK2 SLC26A4 TBR1 ACKR5 BSDC1 LGALS8 TEX11 CEACAM4 OPN1SW GABRQ SCGB2A2 ZBTB3 CCNJL IFT70A AJAP1 THRB CUZD1 EDEM1 PPARGC1B
FST TRIM49B NMBR ZNF780B LHFPL2 SYNDIG1 TEX13A IMPG1 RNF25 TTC21B KIR2DS2 FGF4 FETUB CRYBA2 FAM110B BBS9 GRK4 ZNF157 ZNF415 PSG5 SLC38A7 SUSD5 PLEKHO2 PACC1 JRKL
KLK14 BARX1 ZNF682 APOE USP6NL CRISP3 OR7A10 SLC5A4 OR2F2 FDX1 NGF UNC13A TSBP1 KCNA1 AKAP4 A4GNT MYRIP HYI DNASE2B MC2R FRK CNGB1 SCN11A RSF1 IRGQ
SPATA1 LRIG2 H3-4 ZNF225 LOC102724652 HID1 KISS1 NXPE4 PANX1 TLL2 OR1A1 CHRFAM7A CLN8 SLC30A3 COL6A3 TRIP11 TAS2R9 CYB5R2 PCDHGB5 MMP19 ADAP2 SHISAL1 CUBN ADAM9 GMEB2
OR2J3 GRIN2B HOXD12 LYZL6 AMHR2 IL36R FGF16 APBB2 MTRF1L PRKCE S1PR2 GOLT1B OTUB2 DLGAP2 OR2W1 TRIM15 ADAM21 DDX4 OR3A2 SH3BP5 SLC9A2 CIRSR HSPA5 ELMO2 KIF5A
OR2J2 ANGPTL3 CACNG2 BPGM FGF6 RNF122 ZNF423 OPLAH CASR RAVER2 TRIM10 NCF2 TMEM143 CIBAR1 CEP164 TAS2R10 F2RL2 CDKL5 RAP2A FAM135A IL23A PAOX MARCHF3 MAN1A2 SLC4A5
DGKB GJA4 TEC RIPK1 ISG20 MANF RXFP3 PRSS16 RAPGEF4 P3H1 IFNA1 SSTR4 GLP2R OR1D2 CRYBA1 GSG1 POU4F3 ANO2 CRYGB ZNF214 CNGA1 OVOL3 SLC22A14 PPEF1 TTPA
NRG1 ZNF548 KCNV2 TACR3 SIK2 NDOR1 NR0B1 IRGC BTG1 MBTD1 PDE6H CRYBB1 PDE1B OR2C1 H2BC21 KLHL1 GRM7 RAD21L1 MOGAT3 GTPBP10 OR2B2 PPP1R13B TRIM36 CACNA1E KRT37
LMTK2 CHRNA4 KCNJ9 TRPC6 SUPT3H TAS2R4 EDN1 ARSF GABRR1 CAMK1D PCDH11X VPS11 ZNF440 HECW1 LOC100996750 ZNF257 GRM6 KIF13B DIPK2B DMTF1 EPYC NANOS1 STMN3 OR2H1 PCYT1B
RBMXL2 FGF12 LRP12 OSBP LGI2 DUSP8 FGF23 PPP1R9A EDA SLC26A1 MINAR1 SLC35F6 OTC FXYD7 SGCD CBLIF HTR1A IFNA7 DGKE CALCR INSR HPSE FRY INHBC RRH
GPR68 NYX ARL4C IFNA21 BCL2L2 ZKSCAN3 HNF4G SPTLC3 SEC14L5 SYN3 CLIC5 CCRL2 TBX4 RLBP1 WBP1L INSRR GPR135 CHPF2 OCM2 DRD1 GBX1 CHRND SCN4A CDSN TBL2
HECTD4 CRYBA4 SDK2 TMC7 H4C7 ENPP4 NKAIN1 ERG DLGAP1 GDI1 EPHB1 CNTN2 TMPRSS3 WNT7B SSTR2 PPEF2 ZNF749 CCN4 POU1F1 MATN4 GSC2 BMP7 SPMAP2 BEST2 CRYGA
SRP14 TPST2 OR2B6 TNFSF15 B3GNT3 ESM1 INPP5J SHC2 SOX21 STC2 CDH11 FOXB1 POU2F3 SSTR3 HSFX2 KCNE2 HIC1 PDZD7 C6orf89 SYNE3 COL8A2 LCN1 ZNF343 ZNF362 NPC1

Decreased expression (1000):
PCNA, DCK, C1QBP, PSMG1, PAFAH1B3, CDC20, KIF14, TIMM9, UBE2C, LBR, FABP5, CCNB2, HDAC2, POLE2, TSEN2, DLGAP5, STMN1, KIF20A, PLK1, CCNA2, MYC, MRPL12, RUVBL1, UQCR10, PSRC1,
SDHB, CD81, SUV39H1, TMEM109, CD320, IARS2, CDC25B, CDK7, CENPA, TOP2A, CDK4, ADI1, HOXA5, BIRC5, CDK1, SLC5A6, MSMO1, MAD2L1, NUP85, NIPSNAP1, TARBP1, DERA, AKR7A2, SH3D19, CRTAP,
NHP2, PSME1, S100A4, GTPBP8, RPA3, PCCB, FDFT1, RFC2, PYGL, ALDOC, HMMR, GTF2A2, HMGCS1, ASCC3, PRPF4, NDUFA7, VRK1, MCM3, GINS2, AURKA, TACC3, NIT2, TRIP13, THAP11, SNRPA,
OXCT1, NME4, AKT1, SNRNP25, DNM1L, SNRPF, NUP133, GYS1, GALE, CDCA3, DDB2, MRPS7, LAGE3, PUF60, CBX3, PDSS1, SNRPE, B4GAT1, TPX2, EBNA1BP2, ADH5, POLR2F, PARP1, NCAPH, KIF4A,
TRAP1, PLS1, TFB2M, TTK, UBP1, TSPAN6, SINHCAF, DNTTIP2, XPO1, STUB1, MRPS2, SRSF2, RACGAP1, ANXA7, PFN1, PPP2R3C, RUVBL2, SPPL2A, SESN1, MRPL16, OXA1L, NOP16, MRPL3, POLR3K, MEMO1,
PAXIP1, POLR1A, HADH, FKBP3, RNPS1, OAT, SLIRP, C2CD5, PBK, MCM6, NAT10, NIPSNAP2, PRMT1, LDHD, PPA2, SNRPD2, NUP205, BACE2, KIF11, PA2G4, HSD17B10, TOMM6, ABCE1, FAM216A, SLC25A10,
LSM3, MRPL17, TSPAN4, SLC37A4, CHEK2, SPDL1, UBR7, SNRPG, UBE3C, ELOVL6, NOLC1, TRIM28, PCMT1, ASPM, PTCD3, ZDHHC6, SLC27A5, AURKB, TIMM13, CD58, ACOD1, POLA2, NPR2, HNRNPF, TEX10,
PMPCA, SRSF3, COG2, IFITM3, DTYMK, NETO2, RNPEP, MRPL23, CCT7, SNRPA1, RAN, CYCS, PDCD5, IDI1, NEK2, LYPLA1, UXT, GRSF1, ANAPC1, ITGB3BP, LGALS3BP, NLRP2B, LSM4, LSM2, CDKN3,
TSPAN3, TUBB6, ITGAE, PRCP, NDUFS3, GTF2H5, WDR12, ASAH1, NNT, RPIA, BLCAP, CPNE3, GRPEL1, NDUFA3, NELFB, MRPS16, COASY, DBF4, HAUS4, UBA2, LMNB1, POLG2, MELK, SELENOW, TCERG1,
TFB1M, U2SURP, CDC123, NUP93, ATP5F1D, TM7SF3, SRSF7, MCM10, SIGMAR1, MCM7, PIMREG, YARS2, BCS1L, TRMT5, SF3B3, DEPDC1, JPT1, ATP5ME, MAPKAPK3, STOML2, DUS1L, TXNDC9, EXOSC8, COQ2, CCNF,
TUBA1B, FASTKD3, APEH, COX6B1, INSIG1, CEP55, ZNF146, MRPL58, DNAJC9, HEATR3, COQ3, SUMF2, TAF15, POP5, ASF1B, FLOT2, IFITM2, MCM5, PUS1, SEPTIN9, ANP32E, THOC7, TP53RK, MRPS35, CTPS1,
SUCLG2, KDM1A, FANCI, NUP54, HYAL2, GLOD4, CKAP5, CAPZB, CSTF3, NOL8, CENPX, SYPL1, FBXO5, MRPL19, CDCA4, SNUPN, PCBD1, WDR82, ELAVL1, TRA2B, GPD1L, BRIX1, PCNP, NUP37, HMGN1,
KIF15, OSGEPL1, DHCR7, CLNS1A, BTBD1, PRC1, G3BP1, SSBP1, HNRNPA2B1, POLR2L, CKAP2, ACSL3, MED28, POLR2H, NAE1, DPM3, HMGB2, MPHOSPH9, OIP5, FUS, CDC45, EIF4E, HJURP, NUSAP1, XPC,
HSPA14, IFITM1, SDHAF3, DEK, MTHFD1, PGAM4, DHX29, NDC1, NEDD8, WDR43, TCTN1, UBA3, MDH1, IFRD2, PPIH, ENTR1, MRPS27, MCRS1, ZNHIT3, SLC6A15, RHOT1, UCHL5, SKIC8, KIF23, CYTL1,
CAPN7, ATP5IF1, DUT, KANSL2, ZWILCH, OXSM, ICAM3, ARPC1A, COX17, SERBP1, NAA15, BID, ATP5MC3, MED21, YTHDF2, DHFR, USP39, DNPH1, GPSM2, CSE1L, NIP7, NDUFB6, NEIL3, TDP1, GPS1,
ALG6, SOX15, UNG, PUM2, BZW2, PPP1CB, PMS1, POLE3, ESD, MIS18A, COMMD8, CKS2, IMPDH2, LSM7, ECHS1, PPM1G, LSM5, TMEM147, MRPL42, CCT6A, HNRNPUL1, LAPTM4B, POLR2I, HSPE1, RMI1,
KIF18B, CAND1, TMEM106C, RFC3, CUEDC2, PAICS, NCBP2, NUP107, RBM14-RBM4, NPC2, RLIG1, MRPS30, FXN, OLA1, NUP43, SNX17, UBE2N, GEMIN2, YEATS4, NTHL1, SMARCD2, ERCC6L, GNPDA1, CTDNEP1, CASC3,
DNAAF2, STX10, APPL1, GLB1, SMC4, CRYZ, FEN1, NDUFA8, SS18L2, EAPP, RRM1, ECHDC1, USP1, MNAT1, METRN, SEPTIN7, TROAP, PCF11, RYK, ACY1, TMX1, GET1, ORC6, TUFM, PRPF8,
PDHB, CETN3, GALNT14, NOL11, HMG20B, PPP1R8, SLC25A2, RPL36, IDH3A, TSNAX, SIVA1, GYG1, MYCBP, SLC25A11, GTF2E2, RPL39L, MRPS33, YME1L1, CABIN1, HDAC1, FRAT2, LAMTOR2, GEMIN4, OXLD1, SHOC2,
HNRNPDL, TTC19, IMMT, TRMT112, ARHGDIB, PRKAG1, DAZAP1, KANSL1, TIMM23, FCER1A, CAPNS1, ARID4B, UQCRC1, TRIP6, NCAPG2, IPO7, PCLAF, SEMA4D, NPM3, ZBTB11, TK1, PTPN13, CS, G6PC3, SETMAR,
SELENOT, GGCT, PAGR1, ANP32A, FIS1, TBP, UBL5, MKRN2, PHKB, BCLAF1, TMPO, EIPR1, ATP5MJ, CETN2, SRRM1, ZNF207, CCT4, RGS2, AP2M1, NUCKS1, BZW1, PSMA4, CENPN, RAI1, TIA1,
NDUFA1, NSDHL, LOC112694756, CENPU, UNC119B, RWDD2B, CCNG1, GINS1, RMND1, NLRP4, HSD17B12, DCXR, CAMK2G, MRPL33, FBL, TGFBR2, TUBA1A, RBM23, RBMX, RNF167, ABITRAM, PRPF38B, CDCA8, MBNL1, PON2,
NME1, SHCBP1, TMEM187, SOAT2, TUBA1C, UBE2S, RAD23B, FOXM1, TIPIN, ACYP1, INTS13, CENPS-CORT, RPRD1A, CLUH, ANAPC15, CAB39, ADSL, AFG3L2, SMAGP, RPS6KA1, DHX15, SPC25, RPS15A, SELL, STK26,
GCSH, SLC25A12, MGST2, SF3A1, HNRNPR, DCPH1, HERC6, GAMT, DONSON, MRFAP1L1, XRCC5, ANP32B, GMPR2, PRMT3, HACD2, NUP210, FRG1, TASOR, TSEN34, SNRPB, MTCH2, EVL, PDCD2, MKI67, TRIM32,
THYN1, BAZ1A, CHEK1, LBHD1, HMGB1, BTN3A2, SYNE2, RHOA, TMEM33, MRPS22, ARPC1B, LINC02762, HSPB1, SNU13, TOP2B, PEBP1, DSN1, ANKRD17, SCAP, HMGB3, FPGS, NSMCE4A, HNRNPK, GADD45GIP1, BUD23,
ARF5, XPO6, ARL6IP5, SPG21, AP5M1, SNRPD3, CLPP, MYBL2, UQCRFS1, MCMBP, GTSE1, CDC7, PLSCR1, SERPINB6, GATD3, TMEM14A, PDLIM2, DENR, KIAA0586, DDX46, DECR2, GALNT11, DTL, PPP2R1A, ENDOG,
SUPT16H, ATRAID, SSNA1, RPL26L1, CCDC51, TSPAN14, APRT, HMGN2, YAF2, NCAPD3, SKP1, NOP56, TRAPPC3, IPO4, LSM6, NCKIPSD, SRP9, EZH2, HNRNPD, NUDT1, PRPF19, PSIP1, FASN, H2AC25, FAM111A,
ZBTB24, BCL7B, CIAO1, NDUFB3, S100A2, CKLF-CMTM1, LYSET, TRIAP1, RPL27, ACTR6, ATP5PF, RPS27, ERH, BRCA1, TKT, ZNF83, HNRNPA3, NCAPG, HSD17B11, PEX3, PFAS, MFF, NOC3L, POLR2M, ATP5PO,
ARMC1, CUL1, HMGCR, PRELID3B, THNSL2, RPS15, STK25, EIF3K, NDUFB2, CAPRIN1, RPP38, SYNCRIP, SAC3D1, UBE2NL, TMEM168, UBAC1, RXYLT1, NSMAF, PARPBP, CDC42EP4, CKS1B, MCM4, TOR1AIP1, PPRC1, NMI,
COMMD3-BMI1, UQCRC2, STIL, RSU1, MLC1, GGH, GGNBP2, FN3KRP, DSCC1, EIF3I, MSL1, KIF18A, ARFGAP2, TOMM70, PCBP4, HSDL2, SCARB1, CUTC, TCOF1, TOMM22, APOBEC3C, ZMYM3, MRPS34, PRPS2, USP14,
CCNB1IP1, CHPT1, VDAC3, TEFM, NUP62, VDAC1, UBE2E1, PAIP1, CHRNA5, EMC8, FSTL3, RPL36AL, MAP3K6, ZNF692, SMARCE1, COX5B, DEXI, TATDN2, CAPZA2, FASTKD1, WRAP73, ALDH1A3, TAX1BP3, NISCH, PTTG1,
COX16, METTL8, IMPDH1, ANAPC5, GEMIN6, PGM1, LTA4H, TMOD3, SEC23A, DGUOK, RPL9, ATP5MC1, SRMS, BOLA1, HACD1, RPRD2, HAT1, URB2, SUB1, PNN, MAK16, MRS2, FAM174C, ANXA3, DDX39A,
SEPHS1, TZMP1, EFEMP1, COA1, SF3B5, NARS2, CENPF, ZNF274, DAG1, RNF130, RFX7, MRPS17, ATP5F1A, PITRM1, KPNA2, ICMT, CENPM, RPL12, TFAM, INTS12, PSME3, IPO9, CDK2AP1, FGFBP1, WDR18,
MLST8, SMYD2, PTMA, FBXO17, QDPR, PHB2, REV3L, TM2D3, DARS2, LRIG1, UBE2G2, RPS7, PFKM, MRPL46, MOAP1, CCT2, ASAP1, PNRC2, BRD3, MARCHF7, HACD3, CRYL1, RFC4, BICD2, RCAN2,
SPCS1, ELAC2, ARL6IP4, RPS10, DCPS, ZWINT, MRPL39, NOAZFP, INPP5A, RPL41, RPS3A, TMEM231, PUS7, REPIN1, UBB, JPT2, PLAC8, CHTOP, MRTO4, PRKDC, AK4, CHCHD7, RPL23A, ACTN1, AKAP10,
CCDC59, ADISSP, STOM, DBR1, ETFB, FLNA, HARS1, BST2, TSPYL1, CRLF3, NR2F2, AP2S1, SF3A3, DNAJB6, CCL19, BLMH, COPZ1, MORC3, TMEM267, MOCS2, RPL30, PTBP1, LRRC47, TMEM43, WDR3,
CYREN, HOXA7, FXYD1, TUBGCP4, RPP40, FBXW2, YTHDF3, UROS, CLK4, SNX5, TOMM20, WDR83OS, SCAF8, PMF1-BGLAP, POLD1, NASP, PRKCB, NUP160, COX5A, CIRBP, MRPL15, DCTD, SOCS5, HNRNPM, PLIN3,
CSK, FUZ, ELP5, HLA-DRB4, NXT1, ABHD10, CNBP, AHCY, RWDD1, GCA, RPS18, ATP5MF, RABL6, SSRP1, TMEM183A, SLK, FERMT1, SPTLC1, POMZP3, NDUFC1, EEF1A1, PSMB8, RNF138, NAP1L4, CLOCK,
PPP1CC, LDHB, PARP2, GNG10, HDHD5, TMEM186, SRSF1, BARD1, POLR2G, PNPO, PPP2R2A, FBXL5, MAGEA12, S100A3, PSMD8, PPIA, RPH3A, NUTF2, POLK, AIMP1, RRS1, RPS4X, CDK6, PCNT, ASDURF,
CDT1, TARBP2, PLK4, ARPC5, GPHN, FAT2, F2R, PIK3R4, ALDH9A1, ECT2, MPV17, ARPC5L, GCFC2, ZFYVE21, ITGB1BP1, PSMG2, CLASRP, DDIT4, DEAF1, CD1C, ARL10, NFYB, AKAP11, ACTG1, TUBB4B
